Gene list: CPC005 A375 6H-ca-074-me-10.0
Species: Homo sapiens
Database: Enrichr library LINCS L1000 Chem Pert
Set type: genes differentially expressed after treatment with a drug or compound
Resource: https://clue.io/

Up-regulated or higher (89):
ATP6V0A2, FOXC2, ALDH18A1, DNAH17, BNC2, CAPRIN1, PMAIP1, ALOX5AP, APLNR, ABCC8, TMEM258, HNRNPH2, BAHD1, ACSL5, ERAP1, AICDA, TM2D3, ADD3, ABHD6, CDV3, SMC1A, PHGDH, ELOC, PTK2B, SNAP25,
CCR3, LMX1B, FLJ42627, LOXL1, AMT, CRY2, KERA, CEP97, NTRK2, NREP, HSPH1, AP3S2, TJAP1, RITA1, CDHR1, DDX18, CLEC16A, GORASP2, HSP90B1, ERGIC3, ANK1, BTN3A3, WDR26, AMZ2, ZNF586,
CASKIN2, DTL, MELK, SYNGR3, PSMD10, ABCA1, ALDOB, TWF2, BSPRY, ANKRD12, BET1, CIB2, APC2, ERLIN1, RNMT, POLD4, RPAP1, ABR, ARHGAP12, ABCC6, NR3C1, ADGRB1, HADHA, EP300, DMAC2L,
DICER1, OLFML1, B3GALT1, ALDH3A1, CYP2E1, CD81, CCL5, PMM2, C6orf62, HLTF, EHMT1, AASS, CLN3, IGHM

Down-regulated or lower (26):
- CYP2A7 (cytochrome P450 family 2 subfamily A member 7)
- PIGF (phosphatidylinositol glycan anchor biosynthesis class F)
- IGFBP1 (insulin like growth factor binding protein 1)
- CYP51A1 (cytochrome P450 family 51 subfamily A member 1)
- BEX4 (brain expressed X-linked 4)
- CENPS (centromere protein S)
- ARHGEF7 (Rho guanine nucleotide exchange factor 7)
- ZNF468 (zinc finger protein 468)
- ACSBG1 (acyl-CoA synthetase bubblegum family member 1)
- DPT (dermatopontin)
- CACNB1 (calcium voltage-gated channel auxiliary subunit beta 1)
- AP2S1 (adaptor related protein complex 2 subunit sigma 1)
- DYRK1B (dual specificity tyrosine phosphorylation regulated kinase 1B)
- CAPNS1 (calpain small subunit 1)
- GYPA (glycophorin A (MNS blood group))
- EBP (EBP cholestenol delta-isomerase)
- IGFBP3 (insulin like growth factor binding protein 3)
- CA14 (carbonic anhydrase 14)
- DGCR6L (DiGeorge syndrome critical region gene 6 like)
- ASPN (asporin)
- LZTS1 (leucine zipper tumor suppressor 1)
- MBNL1 (muscleblind like splicing regulator 1)
- CPSF7 (cleavage and polyadenylation specific factor 7)
- AKT1 (AKT serine/threonine kinase 1)
- CPS1 (carbamoyl-phosphate synthase 1)
- ATXN2L (ataxin 2 like)
